Organism: Homo sapiens
Source: Enrichr library L1000 Kinase and GPCR Perturbations
Set type: genes differentially expressed after knockdown, knockout, mutation or overexpression of the named gene
Resource: https://clue.io/

Up-regulated or higher (300):
OR10C1, HSF2BP, GPR75, TRHR, SHH, PSG9, SGCD, KIF25-AS1, ATOH1, PCNX1, GCK, SOCS1, ZNF614, SH2D3C, PCDHB1, SMIM2, PRDM2, KRT35, H4C1, PSG6, EFCC1, THPO, RAN, PHF20, CFAP45,
FGF8, CHRND, ACE, NUDT7, LZTS1, EIF2S2, PPY2P, PDPN, LY6G6E, BET1L, CERK, TRIM46, ZNF440, PRDM16, KCNE1, SLC35A2, RARS2, RSPH6A, ITGB1, AFF3, RPL31, TBX10, EBF2, YTHDC1, GALK2,
MPL, RPL8, ZNF253, OMP, PSG1, MSR1, SSTR1, ZNF221, CRYBG2, FUT3, ELL2, RPL12, SLC39A2, RPL7, ANGPT4, TP73, MYO9B, AP2A2, ZNF44, ABL2, HIF3A, GNAT2, ERC1, HCN4, UBE2D3,
PMFBP1, TULP3, VN1R1, MCHR1, TMEM242, CHRNB3, ATG12, TRPC7, SNTG2, GPR50, DELEC1, PSG7, CYP2R1, XPNPEP3, EPB41L5, ASCL2, SCAND2P, ESRRB, FLJ11292, TBC1D1, BPNT1, MYEF2, ZPR1P1, PSG2, MAU2,
LOC100131298, STK3, RAB9BP1, CDKL3, ZNF549, MYCNOS, COL19A1, BTF3P11, ZNF571, PSG3, EFHC2, CYP11B1, ZNF79, LRRC23, FRMD4B, GPR85, DNAJC28, LARP7, H2BC3, SLIT3, XYLB, TP53AIP1, PLA2R1, ACVRL1, RBBP9,
CDON, LRIT1, DNAH2, MINAR1, RETN, SMG7-AS1, HOXA6, ACOT11, PCDH11X, RPIA, PDHX, TCP10L, SPACA1, DRD2, TEP1, MAP2K7, PAPPA2, PMS2P4, VHL, NPHS1, TCIRG1, SLC16A10, BCAP29, GPR4, TBL2,
MAP3K6, TTTY2, ARFGEF2, NPY2R, POFUT2, TRPC2, MINDY2, HOXD12, PSG4, ZNF81, SLC11A1, RGS14, SNTB1, TNNI3K, KCNJ5, PDE11A, SCN8A, TPT1, ZNF471, OR10H2, FUT6, DMRT1, MTRF1, HPS1, PROP1,
TIPARP, RRN3P1, CMA1, TOX4, RBMXL2, GK2, ZNF407, ATP6V1D, ANKLE2, NOX3, KLF8, EMILIN2, RPL24, ZNF749, RXRG, ID2B, PSG5, CRYBA1, FLJ13224, TLX1, SEC14L3, ZFP2, CDADC1, RPS3A, TRPC5,
GFRA2, SLC38A7, NLGN4Y, FOXB1, EPCIP, HSPB2, RGR, CHRNB4, KIF25, MIP, NHLH2, PKD2L1, LOC400084, IFT52, HOXB8, PPP1R14D, CCT8L2, MTMR3, ST13, LOC100287387, GJB4, NGDN, RIN3, TIGD6, SPATA31F2P,
MSH4, LINC01587, APOBEC1, DNAH9, HTR7P1, IFT22, ABCD2, MC2R, SIRT4, NEUROD4, ZNF23, CREB1, PJA1, AZGP1P1, HTR4, H2AC16, ING1, AFF4, KCNAB3, YIPF5, PHAF1, HNF4A, KLHL1, SLC12A4, GTPBP10,
ACKR4, TTC22, CLCN5, TLX2, AVPR1A, PPARD, RPS19, ZNF132, ZNF136, ADGRG3, VENTXP1, DCHS2, HYDIN, OR1F2P, RPL22, PCGF1, PAFAH2, ZNF335, RBPJL, DOK3, KCNG1, GAPDH, APBA3, MUSK, TAS2R7,
C5AR2, ASMTL-AS1, NLRP1, AMELY, CAPN10, AIMP1, SIGLEC7, AGRP, WSCD2, GRIP1, UBR4, ARID5B, TPP1, MOS, N4BP1, IFNA2, ZNF343, COQ8B, DNASE2B, KCNK7, NAG18, MSTN, BTNL2, LILRB5, OR7A17

Down-regulated or lower (299):
SHMT1, NRDE2, EXOC6B, DDR1-DT, XCR1, ZNF197, LPAL2, TRBC2, LTB4R2, GARNL3, RHO, TBC1D2B, MYL3, ACTG1, YIF1B, STAMBPL1, HPS6, GIPR, KCTD2, CABP2, BMP8A, KIF20A, SNRPD1, INPP5B, MATK,
RECQL4, BMP15, NRF1, ZSWIM1, MON2, KIF24, SIGLEC8, FXR2, PRRC1, COG4, C10orf95, ADAM5, SMC1A, HAND2, HAUS5, TSPY1, RAVER2, DRICH1, EPHA5, ZNF174, AKIRIN2-AS1, SSTR5, ELK4, LOC399904, SFT2D2,
EZH2, TUBA8, TNKS, POLQ, SPTBN4, MC3R, IGH, HRH3, RPS4Y1, PRODH2, HRH4, MKS1, KIAA0509, CCKAR, ZNF142, NECTIN1, BMP8B, FBXO22, MAP6D1, PHF2, ACSBG2, NIN, SIRT5, C13ORF41, TAS2R13,
MCF2, KCNC2, WNT8B, C16orf95, CFAP70, IFNW1, POU3F1, SLC9A5, APBB1, CD22, PIK3R2, NT5C, HR44, FBXW10B, MIR600HG, ABCB9, TRGV5, ZNF236, FMO6P, TUBB7P, TRPV5, EFCAB11, GPR45, POLR2A, PLS1,
BAZ2A, OR2J2, NCR1, SAA3P, CDH9, SLC19A4P, POLR3D, RGP1, H2BC13, RAX, ZNF234, BAG3, CNDP2, CACNA1G, KCNA2, CYP3A4, RUSC1, MOCS1, ASF1B, GRIP2, KLF17P1, MIA2, WNT2B, ASIC2, RARB,
PTPRJ, GABARAPL3, ZC3H7B, HROB, ARL4D, ENTPD2, PRO2012, OR1D2, PAPOLG, DGCR11, EEF1B2, OR2B6, ZFR2, SPINT3, TTC12, HAO2, BRCA2, ZNF250, IGHG1, SLC5A2, FOXC2, PPM1G, LRRC14, KIR2DL3, OPRD1,
RPA3, UBR2, GHSR, IRS4, PAX4, ST7L, AFF2, TTC38, TNFRSF13B, SP4, AIPL1, PCDHB8, SH3BP2, KYAT1, MPHOSPH9, VPS13A, ANKS1B, NDUFAF5, KDM8, SPAG5, SLC37A4, DCAKD, TESPA1, F13B, TACO1,
MPIG6B, R3HDM1, ETV2, SLC22A6, PCDHA3, C3orf36, PARPBP, NHERF2, TMEM109, YLPM1, GNB3, DGCR5, CCL25, TOMM40, AGAP2, PRSS53, TRDN, HCRTR1, CDC45, SLC34A1, DTNB, SLAMF7, LAT2, FABP2, OR2F2,
ODAD2, GCKR, PRKCG, AURKA, B3GNT4, NEU3, GUCA1B, HS3ST3B1, TAS2R9, MBD2, NOS1, ALKBH4, TOP3A, FANCC, ZNF671, SPR, JAK3, ATXN3L, AP4E1, S100PBP, ASB4, CDC25C, KIFC1, ZFP64, STX17,
OTC, ANKRD26, USP49, DIAPH3, GLI2, SIK2, ZNF646, ADCY10, GCNT4, SRSF8, NOX5, OR1G1, QPCTL, ADCK2, GRM5, PRY, APOF, CSNK1G1, GFM1, FLJ11710, IL12B, XIAP, IL12RB1, KPLCE, INVS,
CYP2U1, NDUFA2, EXOSC2, IFNA5, SLC2A4, ZIC4, CRYGB, PRKAA2, TULP1, RPL6, COMMD4, DDO, C1QL1, DLG4, BTC, LPA, MTFR1, HMG20B, FANCI, FBXO4, TNPO2, LINC02249, TRPV1, MIR622, FFAR3,
OR7A10, RFC5, GPR135, KIF20B, TNN, TIMELESS, MOGAT2, RUNX2, CCDC57, FASLG, KIR3DX1, CSTF1, ADGRV1, OGG1, JADE2, CDK3, ANKRD34C, HGC6.3, PDE6A, RPS6, PDGFB, GFRA4, MRM1, PIK3CG

Set: WEE1 knockdown 96h PC3
